Gene list: CPC016 A549 24H-pi 828-10.0
Species: Homo sapiens
Database: Enrichr library LINCS L1000 Chem Pert
Set type: genes differentially expressed after treatment with a drug or compound
Resource: https://clue.io/

Up-regulated or higher (50):
AQP4, ASMT, DPM2, GTF3C1, CRYZ, SORBS3, ARHGEF7, ADCYAP1, RHPN1-AS1, CETN2, KBTBD11, PRCP, ALG12, CNTN5, CYLD, HDAC6, CCDC85B, AK4, TAF1A, CFH, HOXD3, CA4, ADCY9, AOX1, EPHB2,
BHLHE40, GREM1, RAD50, NPRL3, ALDH4A1, ANGPT2, ATF2, C11orf71, GZMH, MLEC, CAV2, CASP6, HERC5, ATN1, ALDH8A1, FRS2, KCTD5, CEP43, ELP4, CALD1, PACSIN3, TCTA, CLASP2, JPT2, CCDC88A

Down-regulated or lower (69):
- BLK (BLK proto-oncogene, Src family tyrosine kinase)
- IL27RA (interleukin 27 receptor subunit alpha)
- ASRGL1 (asparaginase and isoaspartyl peptidase 1)
- BMP15 (bone morphogenetic protein 15)
- EHMT1 (euchromatic histone lysine methyltransferase 1)
- DAXX (death domain associated protein)
- AURKA (aurora kinase A)
- RIGI (RNA sensor RIG-I)
- FRMPD4 (FERM and PDZ domain containing 4)
- WNT7A (Wnt family member 7A)
- CD7 (CD7 molecule)
- RAB11B (RAB11B, member RAS oncogene family)
- GMIP (GEM interacting protein)
- RRS1 (regulator of ribosome synthesis 1)
- CMAS (cytidine monophosphate N-acetylneuraminic acid synthetase)
- EID1 (EP300 interacting inhibitor of differentiation 1)
- GRID2 (glutamate ionotropic receptor delta type subunit 2)
- COG7 (component of oligomeric golgi complex 7)
- PRB1 (proline rich protein BstNI subfamily 1)
- CLEC1B (C-type lectin domain family 1 member B)
- CHD9 (chromodomain helicase DNA binding protein 9)
- BCR (BCR activator of RhoGEF and GTPase)
- ATP6V1D (ATPase H+ transporting V1 subunit D)
- BICD2 (BICD cargo adaptor 2)
- GNPDA1 (glucosamine-6-phosphate deaminase 1)
- PRKACA (protein kinase cAMP-activated catalytic subunit alpha)
- OARD1 (O-acyl-ADP-ribose deacylase 1)
- CAD (carbamoyl-phosphate synthetase 2, aspartate transcarbamylase, and dihydroorotase)
- FN1 (fibronectin 1)
- FAM149B1 (family with sequence similarity 149 member B1)
- AGRN (agrin)
- APOA1 (apolipoprotein A1)
- GFI1B (growth factor independent 1B transcriptional repressor)
- EDA2R (ectodysplasin A2 receptor)
- ASPH (aspartate beta-hydroxylase)
- PKLR (pyruvate kinase L/R)
- SNCA (synuclein alpha)
- SINHCAF (SIN3-HDAC complex associated factor)
- AP1M2 (adaptor related protein complex 1 subunit mu 2)
- EIF3H (eukaryotic translation initiation factor 3 subunit H)
- BDH2 (3-hydroxybutyrate dehydrogenase 2)
- APOOL (apolipoprotein O like)
- ALPL (alkaline phosphatase, biomineralization associated)
- ATP5MJ (ATP synthase membrane subunit j)
- CAT (catalase)
- ADCK2 (aarF domain containing kinase 2)
- CCL5 (C-C motif chemokine ligand 5)
- PUM2 (pumilio RNA binding family member 2)
- DHRS2 (dehydrogenase/reductase 2)
- MVB12B (multivesicular body subunit 12B)
- PLEKHH3 (pleckstrin homology, MyTH4 and FERM domain containing H3)
- COPZ1 (coat protein complex I subunit zeta 1)
- MICALL1 (MICAL like 1)
- SMC4 (structural maintenance of chromosomes 4)
- WSB2 (WD repeat and SOCS box containing 2)
- KXD1 (KxDL motif containing 1)
- DFFB (DNA fragmentation factor subunit beta)
- HHEX (hematopoietically expressed homeobox)
- GUCY1A2 (guanylate cyclase 1 soluble subunit alpha 2)
- BTD (biotinidase)
- BTBD3 (BTB domain containing 3)
- DR1 (down-regulator of transcription 1)
- NOP14-AS1 (NOP14 antisense RNA 1)
- ALDOA (aldolase, fructose-bisphosphate A)
- STAT5B (signal transducer and activator of transcription 5B)
- ASS1 (argininosuccinate synthase 1)
- DYRK1B (dual specificity tyrosine phosphorylation regulated kinase 1B)
- CXCL2 (C-X-C motif chemokine ligand 2)
- RFC2 (replication factor C subunit 2)
